Organism: Homo sapiens
Source: Harmonizome dataset NIBR DRUG-seq U2OS MoA Box Gene Expression Profiles
Set type: drug perturbation
Association: gene-drug perturbation associations by differential expression of gene following drug perturbation
Measurement: gene expression by RNA-seq

Increased expression (230):
RPS18, OAZ1, TIMP1, ATOX1, RPL28, CLU, RPLP2, TRAP1, POLR2L, HSPB1, RABAC1, HMGA1, APEH, TMEM205, BOLA2B, RPL31, NDUFA3, PPDPF, KRT17, RPS5, OBSL1, RNASEK, TUFM, GSN, NDUFB10,
A1BG, ROMO1, BLVRB, CST3, MVP, MYL12B, CDC20, SPANXB1, RPL18, UQCR11, AP2S1, GALE, PRRX2, CCDC167, NDUFA11, CIB1, MT1E, LGALS1, PRAF2, COX8A, RPL37A, RPS15, P4HB, COX6B1, RPL18A,
SELENOW, UCK2, CSRP1, TAGLN2, IL18, AP1S1, CKB, SSR4, SNRPB, ATP6V0B, MBOAT7, ATP5F1D, METRN, ECHS1, MS4A4A, PLPP2, RHOG, C19orf81, NAA38, ASMTL, SEC61A1, SCAND1, FAU, SLC22A17, MRPS34,
PIH1D1, MRC2, ENO2, ADRM1, COX5B, MT1X, PPP2R1A, NDUFV3, CARHSP1, GNB2, ZMPSTE24, GET4, TBCB, CCND3, BSG, UBL4A, IMPDH2, LINC02762, ZNHIT1, CCT7, COX6A1, TUBB, YIF1A, CTSD, PCSK1N,
LOC112694756, CSNK2B, GNA12, TMEM160, SSNA1, VGF, MANBAL, SNRPA, UBA52, PLOD1, LMNA, CD81, PHB2, SNRPD2, LSM7, ZNRD2, STX10, EIF5AL1, UBA1, GPAA1, PTPRF, C1QL1, FBXW5, MFAP3, CTSA,
SSC4D, FLOT1, GSTP1, SF3B6, DHX40, FAM50A, TPM2, ATP1A4, SNX8, APLP1, FKBP4, TKT, ARF5, ELOVL1, NDUFS7, ZNF593, SYNGR2, RUVBL1, ARF1, GNG5, MAP1S, GRN, IER3, PPP4C, FTL,
TMEM109, C1orf54, TMEM132A, MYL9, MSRB1, MFGE8, FIBP, SELENOM, AFG1L, AURKC, PLCD1, TMEM258, SYNGR1, CNN1, SIRT2, PSMD3, CDK5R2, ZDHHC8, PLIN3, NCSTN, MOGS, IKBKG, PPP1CA, PTOV1, MLF2,
CDC37, SEMA7A, HLA-A, HSD17B10, PLAUR, PFDN6, FXYD6-FXYD2, SENP1, P3H1, FKBP1A, HLA-F, EHBP1L1, PNPLA6, SLC39A3, VPS37C, RPN1, PKIG, TRAF1, CAMK2N2, RPL35A, UBC, SAMM50, DAGLB, ZDHHC3, CIAO2B,
POLD2, HES7, NDUFA9, SLC27A1, BABAM2, VPS28, EIF4E2, RPP21, ZYX, NDUFB7, HSPA4, SLC12A9, BUD31, GAPDH, DDRGK1, DCUN1D3, ZNF316, CCDC85B, HSP90AA1, ANXA6, RNPEP, FZD9, TWF2, PPP1R13L, POLR2E,
NTMT1, DKK3, S100A6, FAAP20, CRIP2

Decreased expression (488):
NDUFAF8, SERPINH1, RPL4, TUBA1B, SPAG7, MEPCE, NME1-NME2, RPL30, SEPHS1, FHL2, RPL11, LAMTOR5, TAF9, WNT11, CXCL14, TNNT2, WBP11, CLPTM1L, FBXW2, BID, RPL3, GNAS, ACTN1, IL27RA, RPS8,
NNMT, COPRS, ADI1, RPL12, WNT5B, ANXA2, RBM3, HDDC2, YWHAQ, PIP4K2B, KRT10, STMN1, NBEAL1, YBX3, MTCH1, ZWINT, DDX54, SUMO2, ZNF853, PSMG2, RXYLT1, CENPM, RBP1, SNRPC, XAGE1A,
DYNLL1, CHMP1B, S100A10, EEF1D, FOXO6, CMTM3, FTH1, RPS12, CIZ1, RAN, RPS23, TMEM106C, DNM1L, SURF6, TARDBP, MED27, MRGBP, GSTZ1, TULP3, EEF1A1, SRSF9, MDK, RPL23, RPL27A, PGM1,
RPL34, MAST2, SRSF2, AMPH, CENPF, HINT1, CCN2, TRA2A, RTF1, TLNRD1, HNRNPA2B1, RPL7A, SIVA1, ACAA2, PSMC5, PSMF1, MRPS27, PSMB5, PARK7, RPS27A, PPP4R1, DNAJC5, VAMP1, CDK5RAP3, BCL7B,
NOP53, STAG2, RPS20, UQCC2, SFXN5, KRT75, PMF1-BGLAP, CHCHD2, SVBP, CDK4, NPM1, EIF1, MPP3, UFC1, HRNR, PABPC4, OTULIN, SEH1L, MMP23B, GPX1, RARRES2, C1orf216, AP1M2, TMEM98, IRAK1,
KTN1, FSTL1, NECAP2, SEMA3B, PQBP1, TMEM41B, MUS81, DIS3L, NDN, RPL6, VIM, NACA, ANP32B, ANKRD2, CCDC74B, MAGEA3, HNRNPAB, RPS6, SDC1, RPS17, DUT, BZW2, RPL14, SSRP1, EP400,
SMARCB1, NDE1, PHGDH, UBAC1, FKBP9, NME4, TNIP2, NOLC1, FARP1, MRM2, SFT2D1, GGT1, RAB34, TPM1, TUBA1C, TIMM22, TOMM7, HNRNPUL1, BRK1, SRSF3, CNBP, NDUFB2, ERAL1, GHITM, COX7A2,
GGTLC2, ID1, STAM, DHRS2, RIN1, SMIM10L1, MRPL48, RPL29, FANCI, TIMELESS, U2AF2, RCCD1, ZNF574, PEA15, TBC1D14, COMMD1, PTPRA, FAM168B, MAGEA1, MRPS16, TPGS2, GLS2, LUC7L, RAB43, EXOSC3,
CALM2, MMP2, DNAJA1, MRPL51, MIURF, LDHB, TOMM34, PPA1, DNPEP, KCMF1, JADE2, NIN, HNRNPM, BEX2, TPT1, RPS19BP1, SFPQ, LAMA5, RPL39L, PTTG1, ETFA, SMPDL3B, RNF115, UBAP2, C5orf46,
UQCRQ, EIF5B, NDC80, XRCC6, CYTL1, RPL21, COMMD7, CYB5D2, SEC61B, TINF2, MAEA, COA4, TP53RK, RTF2, CDKN2C, FKBP3, DHRS4, CTDSPL, NFKB1, PFN2, PACS1, PHC1, MTHFD1L, PUF60, MOB3B,
RBPJ, ATP5PO, MLST8, COA3, C19orf33, ILF2, ORC6, PSMB4, UXT, TMSB4X, CEBPD, USP21, TM9SF1, MAGEA6, TMED3, TMA7, ZNF703, VASN, AK5, BTN3A3, HRCT1, MARVELD1, SPPL2A, RBFA, PRPF6,
RBCK1, CDCA2, ANXA4, TFG, EIF4G2, TUSC1, TADA3, HNRNPA1, TIA1, THYN1, JPT1, BEAN1, S100A2, RPL35, ESPL1, STK16, TAF7, ANXA8L1, GALT, BRICD5, CYTH2, LTAP1, RPS4X, CTSC, SLC61A1,
TPRN, DNAJC4, BET1, OGFOD1, CSTF3, AHNAK, UBE2E3, CELF1, LYPD1, TRIR, RCC2, SCARA3, PI4KA, MRPS7, SDC2, ABHD14A, DDX5, DISP2, PDLIM2, DHRS4L2, PHF19, CDC42, TIMM8B, MED28, ST13,
THY1, GNL3, SMAD3, DBI, PCLAF, MCM3, ABHD14B, MRFAP1, ZNF395, TBC1D31, RNASE7, PARP2, PTPMT1, RPS26, VAMP8, HNRNPC, KIF5B, GTSE1, ENSA, CPSF7, PRPF19, WDR45, HNRNPD, RPL9, ABCB9,
TMEM91, HDAC7, TGFB1I1, TNFRSF1A, MYO19, TAX1BP3, SWI5, GXYLT1, POLR2A, ZNF239, LANCL2, BAG1, PIF1, SALL2, EMID1, ZPR1, GLRX5, CXXC5, UCKL1, GPAT4, ACO2, TEPSIN, PRKAR1B, LRRC37B, ZSWIM7,
TNNT1, OGFOD3, GOLT1A, SND1, EI24, NPC2, NR2C2, ZCCHC3, ATF4, PRDM11, ASB1, SFMBT1, SRSF7, MRPS6, PSMD8, UBE2F, ZNF207, DHX9, MISP, SNAPIN, PPIA, HDGFL3, RAB15, SNRPD3, RBM18,
DNMT1, ACAA1, RAD54L, COA7, USP32, HMGCL, PCLO, COL7A1, NFKBIA, IVD, DENND1A, CLTCL1, UBE2J1, ATP6V0C, ATP5PF, TSLIG3A, ARL2BP, EFNA4, LOC102724023, HSPA5, PEBP1, CTNNA1, CCDC102A, SMARCA5, USP1,
ELAVL1, PRICKLE2, MRPL14, CREB1, RNF103-CHMP3, PUS1, DDX41, TOR2A, BANF1, PCNX4, MPLKIP, RPS27L, WTAP, GTF3C6, AP3S1, DHODH, UBE2S, TMEM219, AOPEP, SLC35E1, SORBS3, SPAG5, SSH3, HMGA2, ZCWPW1,
HDLBP, MRPL49, PPIB, C14orf119, AEN, KAZN, HAX1, FAM114A1, ITPKA, REXO2, MALSU1, NDUFB9, MYC, BICD2, AKR7A2, PDCD5, SPATS2L, KRT14, UMPS, TLK2, ACTG1, PPM1M, NAE1, ANAPC1, PCBP1,
RSL24D1, NELFE, RPS6KB1, PAGE2B, GOLGA1, POTEF, ST20-MTHFS, SMIM29, CENPX, SYCP2, C18orf32, RABEPK, DCUN1D5

Set: BB-77-QQ71_1uM
Dose=1uM, Ricolinostat, HDAC6 targeting HDAC6 (Novartis, 53340666)
Link: https://pubchem.ncbi.nlm.nih.gov/compound/53340666
